# CPC014 A549 6H-s1176-10.0

Organism: Homo sapiens
Source: Enrichr library LINCS L1000 Chem Pert
Set type: genes differentially expressed after treatment with a drug or compound
Resource: https://clue.io/

Up-regulated or higher (61):
- ADGRE5 (adhesion G protein-coupled receptor E5)
- AGL (amylo-alpha-1,6-glucosidase and 4-alpha-glucanotransferase)
- AKR1B1 (aldo-keto reductase family 1 member B)
- AKR1C2 (aldo-keto reductase family 1 member C2)
- ALDH3A2 (aldehyde dehydrogenase 3 family member A2)
- ALG8 (ALG8 alpha-1,3-glucosyltransferase)
- ALX3 (ALX homeobox 3)
- ANP32A (acidic nuclear phosphoprotein 32 family member A)
- AP1M2 (adaptor related protein complex 1 subunit mu 2)
- ARHGAP28 (Rho GTPase activating protein 28)
- ATF2 (activating transcription factor 2)
- ATXN10 (ataxin 10)
- AURKA (aurora kinase A)
- BAIAP2 (BAR/IMD domain containing adaptor protein 2)
- BEX4 (brain expressed X-linked 4)
- BRD3OS (BRD3 opposite strand)
- C2CD5 (C2 calcium dependent domain containing 5)
- CCDC30 (coiled-coil domain containing 30)
- CDHR1 (cadherin related family member 1)
- CLEC16A (C-type lectin domain containing 16A)
- CNOT6 (CCR4-NOT transcription complex subunit 6)
- COL10A1 (collagen type X alpha 1 chain)
- COPZ2 (coat protein complex I subunit zeta 2)
- CORO1A (coronin 1A)
- CRIPT (CXXC repeat containing interactor of PDZ3 domain)
- CTBP2 (C-terminal binding protein 2)
- DICER1 (dicer 1, ribonuclease III)
- DIPK2B (divergent protein kinase domain 2B)
- DSN1 (DSN1 component of MIS12 kinetochore complex)
- DYRK1B (dual specificity tyrosine phosphorylation regulated kinase 1B)
- EAF2 (ELL associated factor 2)
- EPHA3 (EPH receptor A3)
- ERLIN1 (ER lipid raft associated 1)
- FBXO9 (F-box protein 9)
- GATA1 (GATA binding protein 1)
- GDPD5 (glycerophosphodiester phosphodiesterase domain containing 5)
- HNRNPAB (heterogeneous nuclear ribonucleoprotein A/B)
- HNRNPH2 (heterogeneous nuclear ribonucleoprotein H2)
- HUS1 (HUS1 checkpoint clamp component)
- IGHM (immunoglobulin heavy constant mu)
- LIMCH1 (LIM and calponin homology domains 1)
- LMX1B (LIM homeobox transcription factor 1 beta)
- MPC2 (mitochondrial pyruvate carrier 2)
- MTHFD2 (methylenetetrahydrofolate dehydrogenase (NADP+ dependent) 2, methenyltetrahydrofolate cyclohydrolase)
- NOS3 (nitric oxide synthase 3)
- NPEPL1 (aminopeptidase like 1)
- NPR1 (natriuretic peptide receptor 1)
- NPRL3 (NPR3 like, GATOR1 complex subunit)
- PCLAF (PCNA clamp associated factor)
- PPARG (peroxisome proliferator activated receptor gamma)
- PPFIBP2 (PPFIB scaffold protein 2)
- REEP4 (receptor accessory protein 4)
- RPA1 (replication protein A1)
- RREB1 (ras responsive element binding protein 1)
- RTF2 (replication termination factor 2)
- SLC5A6 (solute carrier family 5 member 6)
- SNCA (synuclein alpha)
- SOX11 (SRY-box transcription factor 11)
- TANC2 (tetratricopeptide repeat, ankyrin repeat and coiled-coil containing 2)
- UBE3C (ubiquitin protein ligase E3C)
- WASHC3 (WASH complex subunit 3)

Down-regulated or lower (28):
CD93 ZNHIT3 ANK2 CNOT4 PTPRK AMDHD2 CD68 ITPK1 CD8B GATA2 DNAH3 TAF1D FPGS ATF4 CCT8L2 PTK2B TP53BP1 RNMT LYRM1 CLOCK ZNHIT6 C6orf62 ZNF821 TAFAZZIN ZNHIT2
ITCH ZNF783 ARMH3
